# BRD-K64800655_PHA-793887_A549_24_h_3.33_um

Organism: Homo sapiens
Source: Harmonizome dataset LINCS L1000 CMAP Signatures of Differentially Expressed Genes for Small Molecules
Set type: small molecule perturbation
Association: gene-small molecule associations by differential expression of gene following small molecule perturbation
Measurement: gene expression by L1000 assay

Increased expression (67):
1060P11.3, ABLIM1, ADGRF5, AREG, ASPN, BAG3, BTG3, CAVIN1, CCP110, CD55, CDC42EP3, CDCP1, COL11A1, COL4A1, COL5A1, CSRP1, CTTN, DHRS2, EDNRA, EXOSC4, FBLN1, FHL2, FILIP1L, FOSL1, GADD45A,
GNA15, GPRC5A, H2BC12, H2BC12L, H2BC5, H2BC6, HSPH1, KCNN4, KRT18, KRT8, LAMC2, LIMCH1, LTA4H, MACF1, MICAL2, MMP7, NBL1, PAPSS2, PAWR, PCDH17, PIEZO2, PPFIA1, PPME1, RBFOX2, RBM34,
RBP1, S100A2, SCG5, SDC4, SERPINA3, SERPINB5, SERPINE2, SFTPA2, SFTPB, SLC39A8, SORD, THBS2, TLR4, TNFRSF12A, TPD52, TRAPPC6A, UGDH

Decreased expression (74):
CYTL1, SMC4, CDC42, AKR1C1, PTGS2, LMO4, MME, KIF20A, MGST3, RARRES1, RBP4, MYCL, CCNA2, AKR1C2, TMEM47, IL1R1, CHI3L1, CITED2, NTS, E2F2, S100P, HNRNPA0, TSC22D3, CXCL12, COL1A2,
ASPM, PSRC1, MARCKS, TOP2A, FST, VAMP1, BCL11A, CCNG2, DLGAP5, TFPI, CFLAR, CRIM1, AUTS2, EIF5, NLRP2, TCF4, CENPF, DDIT4, FEZ2, INSIG1, GSTZ1, ENPP2, SELENOP, BNIP3L, IL6ST,
CDKN1B, HMGB2, ANGPT1, SYNE3, HOXB2, STEAP1, GLRX, CHL1, TF, HOXC6, NIBAN1, GRB14, RHOBTB3, HBD, NUDT4, PLPP3, PLIN1, C5, C1S, SELENBP1, MAN1A1, AQP3, PTGDS, SLC38A2
